# LJP005 MCF7 3H-BYL719-10

Organism: Homo sapiens
Source: Enrichr library LINCS L1000 Chem Pert
Set type: genes differentially expressed after treatment with a drug or compound
Resource: https://clue.io/

Up-regulated or higher (76):
- AGR2 (anterior gradient 2, protein disulphide isomerase family member)
- AKR1C2 (aldo-keto reductase family 1 member C2)
- AKR1C3 (aldo-keto reductase family 1 member C3)
- AMIGO2 (adhesion molecule with Ig like domain 2)
- ANK3 (ankyrin 3)
- APOBEC3B (apolipoprotein B mRNA editing enzyme catalytic subunit 3B)
- APOD (apolipoprotein D)
- BAALC (BAALC binder of MAP3K1 and KLF4)
- BPGM (bisphosphoglycerate mutase)
- BRD2 (bromodomain containing 2)
- BTG1 (BTG anti-proliferation factor 1)
- CA1 (carbonic anhydrase 1)
- CA12 (carbonic anhydrase 12)
- CADM1 (cell adhesion molecule 1)
- CD99 (CD99 molecule (Xg blood group))
- CDK19 (cyclin dependent kinase 19)
- CLCA2 (chloride channel accessory 2)
- CLDN3 (claudin 3)
- COCH (cochlin)
- CRIP2 (cysteine rich protein 2)
- CXCR4 (C-X-C motif chemokine receptor 4)
- DDX3Y (DEAD-box helicase 3 Y-linked)
- DEPP1 (DEPP autophagy regulator 1)
- EAPP (E2F associated phosphoprotein)
- EML3 (EMAP like 3)
- ETV1 (ETS variant transcription factor 1)
- EYA2 (EYA transcriptional coactivator and phosphatase 2)
- FAM13A (family with sequence similarity 13 member A)
- FBN2 (fibrillin 2)
- FXYD3 (FXYD domain containing ion transport regulator 3)
- G6PD (glucose-6-phosphate dehydrogenase)
- GATA3 (GATA binding protein 3)
- GJA1 (gap junction protein alpha 1)
- HEY1 (hes related family bHLH transcription factor with YRPW motif 1)
- HILPDA (hypoxia inducible lipid droplet associated)
- HOXB2 (homeobox B2)
- ID2 (inhibitor of DNA binding 2)
- IGHM (immunoglobulin heavy constant mu)
- INHBB (inhibin subunit beta B)
- KDM5D (lysine demethylase 5D)
- KRT6A (keratin 6A)
- LAMB1 (laminin subunit beta 1)
- LAPTM4B (lysosomal protein transmembrane 4 beta)
- LBH (LBH regulator of Wnt signaling pathway)
- LEF1 (lymphoid enhancer binding factor 1)
- MKRN1 (makorin ring finger protein 1)
- MMP11 (matrix metallopeptidase 11)
- NETO2 (neuropilin and tolloid like 2)
- NR2F2 (nuclear receptor subfamily 2 group F member 2)
- NRIP1 (nuclear receptor interacting protein 1)
- PBXIP1 (PBX homeobox interacting protein 1)
- PFKM (phosphofructokinase, muscle)
- PLCB1 (phospholipase C beta 1)
- PNKP (polynucleotide kinase 3'-phosphatase)
- PNRC1 (proline rich nuclear receptor coactivator 1)
- PRAME (PRAME nuclear receptor transcriptional regulator)
- RORA (RAR related orphan receptor A)
- RPS4Y1 (ribosomal protein S4 Y-linked 1)
- RPS6KA5 (ribosomal protein S6 kinase A5)
- SCGB1A1 (secretoglobin family 1A member 1)
- SELENBP1 (selenium binding protein 1)
- SELENOP (selenoprotein P)
- SFRP1 (secreted frizzled related protein 1)
- SLC26A2 (solute carrier family 26 member 2)
- SPTSSA (serine palmitoyltransferase small subunit A)
- SYNGR3 (synaptogyrin 3)
- TFAP2C (transcription factor AP-2 gamma)
- TGFBI (transforming growth factor beta induced)
- TNFSF10 (TNF superfamily member 10)
- TPD52L1 (TPD52 like 1)
- TSPAN13 (tetraspanin 13)
- TXNIP (thioredoxin interacting protein)
- VAV3 (vav guanine nucleotide exchange factor 3)
- WNK1 (WNK lysine deficient protein kinase 1)
- YWHAE (tyrosine 3-monooxygenase/tryptophan 5-monooxygenase activation protein epsilon)
- ZNF217 (zinc finger protein 217)

Down-regulated or lower (55):
- TFDP1 (transcription factor Dp-1)
- LGALS4 (galectin 4)
- CPE (carboxypeptidase E)
- IFRD2 (interferon related developmental regulator 2)
- AZGP1 (alpha-2-glycoprotein 1, zinc-binding)
- FGFR1 (fibroblast growth factor receptor 1)
- SOX9 (SRY-box transcription factor 9)
- HBEGF (heparin binding EGF like growth factor)
- SPINK1 (serine peptidase inhibitor Kazal type 1)
- G0S2 (G0/G1 switch 2)
- TUBA4A (tubulin alpha 4a)
- ADD3 (adducin 3)
- DDX21 (DExD-box helicase 21)
- AKAP12 (A-kinase anchoring protein 12)
- RRAGD (Ras related GTP binding D)
- RRS1 (regulator of ribosome synthesis 1)
- GAS2 (growth arrest specific 2)
- MXRA5 (matrix remodeling associated 5)
- C4BPB (complement component 4 binding protein beta)
- ARMCX2 (armadillo repeat containing X-linked 2)
- THBS2 (thrombospondin 2)
- SMCO4 (single-pass membrane protein with coiled-coil domains 4)
- RGS4 (regulator of G protein signaling 4)
- PLAC8 (placenta associated 8)
- GNAI1 (G protein subunit alpha i1)
- CTSZ (cathepsin Z)
- RBP4 (retinol binding protein 4)
- CPB1 (carboxypeptidase B1)
- HLA-DQB1 (major histocompatibility complex, class II, DQ beta 1)
- TM4SF1 (transmembrane 4 L six family member 1)
- AXL (AXL receptor tyrosine kinase)
- HBB (hemoglobin subunit beta)
- HSPH1 (heat shock protein family H (Hsp110) member 1)
- XIST (X inactive specific transcript)
- MSLN (mesothelin)
- DMBT1 (deleted in malignant brain tumors 1)
- RNF128 (ring finger protein 128)
- MAT2A (methionine adenosyltransferase 2A)
- DKK1 (dickkopf Wnt signaling pathway inhibitor 1)
- CYP3A5 (cytochrome P450 family 3 subfamily A member 5)
- LSM5 (LSM5 homolog, U6 small nuclear RNA and mRNA degradation associated)
- GPX2 (glutathione peroxidase 2)
- TSPAN8 (tetraspanin 8)
- PSPH (phosphoserine phosphatase)
- CXCL8 (C-X-C motif chemokine ligand 8)
- REG1A (regenerating family member 1 alpha)
- PLLP (plasmolipin)
- MT1E (metallothionein 1E)
- PON3 (paraoxonase 3)
- PLN (phospholamban)
- CEMIP (cell migration inducing hyaluronidase 1)
- FNDC3A (fibronectin type III domain containing 3A)
- ADIRF (adipogenesis regulatory factor)
- PHLDA1 (pleckstrin homology like domain family A member 1)
- SRGN (serglycin)
